BTK knockdown 96h HA1E
Homo sapiens, Enrichr library L1000 Kinase and GPCR Perturbations

Set type: genes differentially expressed after knockdown, knockout, mutation or overexpression of the named gene
Resource: https://clue.io/

Up-regulated or higher (300):
CLP1, EXTL1, DTNB, CAV3, KRT19P2, NOX5, CSRNP3, PEX12, SPINT1, CYP2C9, RSRC2, LOC390940, MTOR, ZC3H7B, RARB, ZNF345, ELAC1, KCNJ4, OR2J2, BAIAP2, FETUB, STAP2, ENPP4, OXT, CARF,
GNGT1, PLCH2, N4BP2L2-IT2, ST13, ZNF446, NEU2, ADTRP, MUC1, CDH8, HMGB1, ZNF14, KIR2DL1, FAM215A, H2AC4, ZMYM1, TANC2, IGSF9B, HCAR3, SSX7, ENTREP2, IFNA21, NAT8B, DCAF4, FBXW10B, KLHL24,
CNOT4, DKK2, APOL2, POM121L2, GCM1, NOL10, CEP70, SLC22A17, TTC12, MAGOH, PEG3, RPUSD2, WSCD2, GP6, CACNA2D1, CLCN1, SERPINA10, RHOH, PLCB2, LOC440792, SNCAIP, KLHL18, ZNF839, MBP, PRKCE,
B3GALT5, AGGF1, NEUROD4, OR1G1, HCG4B, ANO1, OSBPL2, URB1, CD96, ZDHHC17, ZNF202, ZCCHC4, SLC26A1, BDKRB1, REPS1, KCNB2, ZFR2, CHAD, ARB2A, EIF4A2, NPTX2, ITGA8, PSG9, APOC4, KCNMB2,
SMOX, MED7, RNASEL, ZNF695, KHDRBS2, KRI1, UBE2D3, CLDN17, ERG, KIAA1654, ADAM18, TIMP2, TRIM10, OLIG2, HPS6, ARPIN, HOXB5, SMG7-AS1, DENND2D, H1-6, CD5, ASCL3, DRD2, MAML3, CNKSR1,
ZNF430, MED12, FBXO2, TAS2R14, AMZ2, DOK2, PDPR, OPN1SW, ZNF606, ATAT1, SYNJ2, KHDC4, KRTAP2-4, RASAL2, CBX3, BRS3, HIF3A, CIC, CD163, COQ8B, RGS7, ZNF180, IFNA14, FAM135A, TMPRSS6,
A4GNT, HPSE2, EDA2R, RBP4, PTPN1, GFI1, ZIM2, SMIM7, ASIC4, TBX6, IFT38, CXCR3, HRH2, KRTAP1-3, ING4, CARTPT, HIPK3, KRTAP1-1, GLUD1, FOXE3, EMP2, LCOR, ZNF518A, KLF17P1, H2BC3,
PDC, MAP3K20, ADAMTS7, PRPF31, AKAP17A, TOMM20, FUZ, RAX, CLDN14, NDUFAF7, CEND1, CALCR, CSTA, COL4A3, ZNF274, CHRNE, MS4A4A, TPX2, DSCR4, DLGAP2, ODAD2, HCG9, NR4A1, TSPY1, SOX5,
PMS2P3, VAC14, TRAP1, H4C7, KCNIP2, NPR3, EVX1, KCNK5, NTF3, APOC3, SULT2A1, PTGIR, MRPS18B, KPNA1, PGLYRP4, MAPK8, RNF17, GART, KLHL35, CUL7, RUNX1, PEX16, BCL2, CACNB2, GIPR,
RIMS2, BACE1, CYSLTR2, ACAD10, ERN2, SP2, DHX34, SERPINB8, REX1BD, SHH, ZXDB, MKRN7P, H2BC15, BRAF, ZNF471, OR2H2, SMIM14, SLC66A1, NIPBL, RFPL1S, TAF9B, KCNK13, RECK, SPINT3, KIF16B,
EPOR, CADPS, E2F2, ZNF529, MGC2889, LECT2, USP29, LPL, EXOC5, HIP1, EXOC7, QTGAL, CEACAM3, CEP83, SLC25A30, MRM1, PTPRC, RAB3GAP1, DUX4L8, F10, GFM1, ENPP1, NBR2, PADI1, IFNA1,
BMP15, PCDHGA9, PCDHA3, CACNA1B, ZNF287, RSL24D1, SNX15, PRPS1L1, GAD2, H4C1, TECTA, FANCL, PDE6D, AGAP2, SQOR, DKK3, DLG4, LGI2, PPBPP2, RBMY2FP, CNTRL, CYP2B6, LRP1, RPS2P45, ZNF669

Down-regulated or lower (300):
AACS, ABCA3, ABCB8, ABITRAM, ADAM10, AKAP5, AMIGO2, AMPD2, ANAPC2, ANAPC5, ANK1, ANKRD27, ANKZF1, AOC2, AP4M1, ARF5, ARL15, ASMT, ATP8B2, ATXN7L1, AVP, B9D1, BAIAP2L2, BAP1, BRD2,
BRF1, BTC, BTN2A2, BZW1, C10orf88, CACNG1, CAMSAP1, CAPN10, CASKIN2, CCDC70, CCN1, CCN2, CCSER2, CCT5, CDC14B, CDC20, CDCA3, CDKN2A, CDKN2B, CEMIP2, CENPN, CEP112, CEP350, CEP55, CERS2,
CFAP46, CHCHD3, CHRD, CHRNB3, CHUK, CLCN5, CLN6, CLSTN3, CMA1, CNGB3, COPS4, CRTAM, CRY2, CSTPP1, CTF1, CTNS, CYP51A1, DARS2, DCAKD, DLL3, DNM1, DPF2, DYRK1B, DZIP3, E2F5,
EEF1E1, EFCAB6, ELOA2, ELOVL1, ELOVL2, ENDOG, ENTPD4, EPS15, EXOSC10, EXT1, EYA3, FAIM2, FAM131A, FBXL8, FBXO24, FBXO42, FDPS, FGF18, FILIP1L, FNDC8, FNTA, FXR1, FZD2, GABRA6, GADD45A,
GAL3ST1, GALNT11, GAMT, GBP1, GDNF, GJA1, GJA9, GNG12, GOLGA1, GOLIM4, GOLT1B, GPATCH1, GPR135, GRHPR, GTF2A2, H3C7, HACD1, HAVCR1, HCFC1R1, HCRT, HGD, HIF1AN, HLA-E, HMGXB3, HMOX2,
HTR1D, IDH3B, IFNA6, IGF1R, IL3, IL36RN, INO80B, INSL6, IRF1, IRF4, ITK, JAK3, JPH2, KAT8, KCNH1, KLHL4, KPNA2, KRT23, KRT35, KRT76, KRT8P12, KSR1, LARGE1, LBR, LCE2B,
LDLR, LOC100128640, LOC100131298, LOC729799, LORICRIN, LRCH3, LRRC20, LRRC8E, LSS, LYN, LYRM1, MAP2K5, MCAM, MED21, MFAP3, MFAP5, MKS1, MNX1, MPL, MPP1, MRPL28, MT1X, MTA1, MTHFSD, MTMR7,
MTMR8, MUSK, MXD4, MYH13, MYO1B, NAA35, NCKAP1, NCOA4, NECAB3, NELFB, NFKBIB, NHEJ1, NKX6-1, NPAS1, NPAS3, NUP43, OCEL1, OR2F1, PAFAH1B2, PAPOLB, PARD6B, PEF1, PFN1, PGK2, PHLDA2,
PHLPP2, PHTF1, PIN1P1, PITX2, PLA2G3, PLEKHH3, PLK3, PNPLA2, PNPO, PODXL2, POLR3F, POU4F3, POU6F1, PPP2R5B, PRCP, PRM1, PRSS23, PRSS3, PTPA, PVR, PYGM, PYGO1, QPCTL, RAB1B, RFK,
RFPL2, RHBDD3, RHEB, RNF123, RNF2, RNPEPL1, RPL13P5, RPL36A, RRS1, RSRC1, RUNX2, SBF1, SCIN, SCNN1D, SCTR, SIGMAR1, SIM1, SKA1, SKP2, SLC22A4, SLC25A42, SOX14, SP140, SSR1, SSR2,
ST8SIA5, STK25, STUB1, SUMO4, SURF2, TAF10, TAOK2, TBC1D10B, TCF3, TCP11, TEDAR, TEKT2, TES, THNSL2, THTPA, TIMELESS, TIMM17A, TIMM44, TJP2, TMEM121, TNP1, TRAV8-3, TRBC2, TRBV10-2, TSPAN4,
TSR1, TSSC4, TUBA1A, TUBA3C, TUSC3, TYMS, UBAP1, VCAN, VPS13A, VPS13C, VWA8, WNT1, WSCD1, WWTR1, YARS2, YBX3, ZBP1, ZNF23, ZNF358, ZNF484, ZNF609, ZNF668, ZNF771, ZNHIT1, ZYX
